# Rosiglitazone-1800 mg/kg in Corn Oil-Rat-Liver-3d

Organism: Rattus norvegicus
Source: Enrichr library DrugMatrix
Set type: genes differentially expressed in rat or human cells and tissues after a compound
Resource: https://ntp.niehs.nih.gov/drugmatrix/

Up-regulated or higher (348):
Abcb6, Acaa1b, Acaa2, Acadl, Acadm, Acads, Acadvl, Acox1, Acsl4, Acta2, Adh1c, Adi1, Adtrp, Aig1, Akr1a1, Akr1d1, Akr7a3, Alad, Amacr, Anapc11, Ang, Ap2m1, Apeh, Apoa1, Apoa2,
Apoe, Arf5, Arpin, Tat, Atp5f1d, Atp5mc1, Atp5pb, Atp5po, Babam2, Bcas2, Bckdhb, Bet1, Bola1, Bsg, Btf3, Bzw1, C18h18orf32, C1h11orf58, C5h1orf210, Cavin3, Cbr4, Ccs, Cd14, Cd302, Cd36,
Cela1, Ces1c, CES5, Chkb, Cidea, Cisd1, Cisd3, Clpp, Cmbl, Cmc1, Comt, Comtd1, Copb2, Cops9, Cox14, Cox19, Cox7a2l, Cpn1, Cpq, Cpt1a, Cpt2, Creld2, Csad, Cyb5a, Cyb5b,
Cycs, Cyp2a2, Cyp2c11, Cyp2c22, Cyp2c6, Cyp3a18, Cyp3a23-3a1, Dctpp1, Dcxr, Ddx1, Decr1, Dhrs1, Dnajc15, Uox, Dohh, Ehhadh, Eif2s1, Eif2s2, Eif3g, Eif4ebp1, Enpp2, Ephx1, Ephx2, Erp29, Exosc4,
Fabp7, Fads1, Fads2, Fahd2a, Fam98a, Fcgrt, Fgb, Fh, Fkbp11, Fkbp1a, Fmo1, Ftcd, Gadd45a, Gadd45gip1, Gamt, Gars1, Gchfr, Gclm, Gemin6, Gjb1, Glyatl2, Gnmt, Grhpr, Grpel1, Gsta2,
Gstm1, Gsta3, Gstp1, Gstt1, Gstt3, Gtf2b, Guk1, Haao, Hacd2, Hacl1, Hadh, Hadhb, Herpud1, Hikeshi, Hmgcr, Hoga1, Hpn, Hprt1, Hsd17b2, HSD3B, Hsd3b7, Hspa8, Hspb8, Hspe1, Iah1, Isyna1,
Itpa, Khk, Kynu, Lamp1, Lamtor1, Lamtor4, Ldha, Ldhal1, LOC302085, LOC679725, Lrp11, Lsr, Macrod1, Manf, Map2k5, Masp2, Mat1a, Mbl1, Mcee, Mcrip2, Me1, Mgmt, Mgst1, Micos10, Mif,
Mpst, Mrpl15, Mrpl16, Mrpl17, Mrpl28, Mrpl41, Mrps12, Mrps23, Mrps24, Mrps25, Mrps33, Msmo1, Msrb1, Mtarc1, Mvd, Mvk, Naxd, Naxe, Ndufa5, Ndufb11, Ndufb8, Nedd8, Nipsnap1, Nit1, Nme2,
Npm1, Nqo1, Nr1h3, Nubp1, Nudt7, Nupr1, Orm1, Parl, Pbld1, Pccb, Pdia4, Pebp1, Pef1, Pemt, Pex11a, Pfdn1, Pfdn5, Pfkfb1, Pgam1, Pgrmc1, Pmvk, Pnpla2, Pnpt1, Pold4, Polr2i,
Ppa1, Ppp1cc, Prdx1, Prdx2, Prdx4, Prph, Psma1, Psma5, Psma6, Psmb10, Psmb3, Psmb7, Psmc1, Psmc2, Psmc4, Psmc5, Psmd11, Psmd12, Psmd13, Psmd3, Psmd4, Psmd6, Psme1, Rab11a, Rack1,
Rdh16, Retsat, Rex1bd, RGD1561181, RGD1564906, RGD1565157, Rheb, Rnf139, Rnf5, Rnh1, Rpl10a, Rpl23, Rpl32, Rpl35a, Rpl39, Rpl6, Rps10, Rps11, Rps15, Rps19, Rps20, Rps6, Rpsa, Rraga, Samm50,
Sar1b, Sccpdh, Sdc2, Sdf2l1, Sec11a, Selenbp1, Selenow, Serpina10, Shmt2, Sigmar1, Slc10a1, Slc22a1, Slc22a7, Slc25a20, Slc25a3, Slc25a33, Slc27a2, Slc3a2, Slc48a1, Sod1, Sod2, Spp2, Srm, Srsf5, St3gal6,
Stard10, Stbd1, Sub1, Suclg1, Sult1b1, Sult1e1, Swi5, Tarbp2, Tbca, Timm13, Timm21, Timm23, Tmem126a, Tmem147, Tmem14c, Tmem205, Tmem223, Tmem256, Tmem50a, Tmem97, Tmt1a, Tor1a, Tprg1l, Tram1, Trap1,
Trappc6a, Trir, Tsku, Tst, Ttc1, Ttn, Tuba1b, Txn1, Txndc15, Ubl4a, Ubqln1, Ugdh, Ugt2b15, Unc50, Uqcc2, Urah, Usp5, Vnn1, Vps29, Wdr45, Yipf1, Ywhah

Down-regulated or lower (252):
Aadat Abcc2 Abi1 Acly Acox2 Acss2 Adipor2 Adora3 Ahcy Akr1c14 Alb Alcam Aldh3a2 Aldh6a1 Ankrd13c Apcs Apoa5 Apoc1 Arf4 As3mt Asgr1 Asic3 Atp2b1 Atp5f1a Atp5f1c
Atp5mc3 Avpr1a Banf1 Btg2 C2 C3 C4bpa C4bpb C5l1 C9 Ca3 Canx Capn15 Ccdc80 Ccl6 Cd74 Cdc50a Cdh1 Cdip1 Cdo1 Cfi Chst10 Cideb Clp1 Cltc
Copz1 Cp Cpd Cpne3 Crb3 Cth Cxcl12 Cxxc5 Cyp1a2 Cyp51 Dapk1 Ddc Ddx6 Dgat2 Dhtkd1 Dmgdh Dpys Dync1i2 Dyrk2 Ece1 Eef2 Egfr Ei24 Eif3a Enpp3
Ergic1 Esd F10 F5 Faap24 Fabp1 Fetub Fgfr2 Fmo3 Fos Fth1 Fyttd1 G6pc1 Galnt2 Gbe1 Gc Gckr Gda Ghdc Glod5 Glul Hao2 Hibadh Hmga2 Hnrnpk
Hnrnpm Hp Hrg Hsd17b6 Hspa5 Ibsp Icam1 Icam2 Id2 Inhbe Irf2bpl Itih3 Itih4 Kank1 Kcna2 Klf6 Klf9 Pnp Kmo Lamp2 Lipc Lman1 LOC120101643 LOC120102456 Lrp6
Mag Magt1 Man1a1 Maob Med1 Mgat3 Mmp2 Mrps5 Msl2 Mtarc2 Mtdh Mxd4 Myh9 Ndufb10 Nfe2l2 Nfib Nipsnap3a Nlgn2 Notch2 Nptxr Nr1h4 Nrep Nsdhl Nt5e Ntmt1
Nudt4 Os9 Osgin1 Otc P4hb Pabir1 Pacc1 Pah Pcbp1 Pck1 Pecr Perp Pgap6 Phb2 Pigr Pklr Plg Plpp3 Pon1 Pon2 Popdc2 Ppp1r3c Prelid1 Prodh2 Pts
Pxmp2 Qki Rab5if Rarres2 Rbbp7 Rbis Rbp1 Rdh7 Rida Rmnd5a Rnase4 Rnf130 Rps17 Rps3a Rps8 Rrbp1 RT1-Da Sat2 Sc5d Scn4a Secisbp2l Selenof Selenoi Selenop Serpina3c
Serpina3m Serpina3n Serpind1 Serping1 Sert1 Slc25a25 Slc25a30 Slc38a3 Slc38a4 Slco2b1 Smad5 Smpd1 Snw1 Sorbs2 Srd5a1 Stac3 Stat3 Stt3b Sult1a1 SULT1C1 Sult2a1 Sumo3 Sypl1 Syvn1 Tacr1
Tars1 Tgoln2 Thnsl2 Tln2 Tm4sf4 Tmed7 Tmed9 Tmem176a Tpcn1 Tpt1 Trappc13 Ube2b Ubl3 Ugp2 Unc5a Uqcrc2 Uqcrh Vdac3 Vegfa Vps51 Vtn Wbp1l Ybx1 Zbtb7a Zfand6
Zfhx4 Zfp36l1
